Organism: Mus musculus
Source: Enrichr library Disease Perturbations from GEO
Set type: genes differentially expressed in disease samples or models against controls
Resource: http://www.ncbi.nlm.nih.gov/geo/

Up-regulated or higher (472):
A4galt, Aamp, Abcb4, Acadm, Acta2, Actc1, Actg1, Actr3, Adipoq, Adipor2, Adrm1, Aimp2, Ak1, Akirin2, Akr1a1, Akt2, Amot, Angptl2, Ankrd2, Anxa11, Anxa2, Anxa6, Apba3, Aplp2, Apoe,
App, Aqp1, Arhgdia, Arih1, Arl2bp, Art1, Atf4, Atp1a2, Atp2a2, Atp5po, Atp6v0c, Atp6v0d1, Atp6v1d, B2m, Bag3, Banf1, BC004004, BC094435, Bgn, Bin1, Bmi1, Bnip3, Brk1, Brox, Bsg,
Bud31, Ca3, Cab39, Cacna1s, Cacng1, Camk2b, Capns1, Casq1, Cav3, Cavin1, Cavin2, Ccn2, Cct7, Cd63, Cd74, Cd9, Cdc34, Cdc37, Cdh13, Cdh5, Cebpa, Cebpb, Cfd, Chad, Chchd3,
Ckm, Clic4, Clptm1, Cnbp, Coa3, Cog6, Col1a1, Col4a1, Col4a2, Col6a1, Col6a2, Col6a3, Copa, Cops6, Coq10a, Cox5b, Cox7a1, Cox8b, Crat, Crip1, Cs, Csrp3, Ctbp1, Ctdsp2, Ctsd,
Cul3, Cuta, Cyb5r3, Cystm1, Dag1, Dcun1d5, Ddb1, Ddit4, Des, Dffa, Dlst, Dmpk, Dnaaf10, Dnajb6, Dnajc7, Dnajc8, Dpf2, Drap1, Dscaml1, Dusp1, Dynll1, Dynll2, Ech1, Eci1, Edf1,
Eef1a1, Eef1a2, Eef1d, Eef2, Egln1, Egln2, Eid1, Eif2b4, Eif3m, Eif4ebp2, Emp1, Eng, Epn1, Eprs1, Erh, Etfa, Ethe1, Fabp3, Fahd1, Fam98a, Fasn, Fbln2, Fem1a, Flii, Fmod,
Fth1, Ftl1-ps2, Fxyd1, Gaa, Gabarap, Gabarapl1, Gatd3a, Gdpd3, Glo1, Gm10845, Gm11353, Gm11847, GM20341, Gm6570, Golga4, Gpc1, Grina, Gsk3a, Gsn, Gstk1, Gstp1, Gstz1, Gys1, H19, H1f0,
H2-D1, H2-K1, H2-Q7, H2af-ps2, H2bc4, H3c14, H3f3a, Hba-a1, Hbb-b1, Hbb-b2, Hcfc1r1, Hdac5, Herpud1, Higd2a, Hint1, Hmgn1, Hrc, Hsp90ab1, Hspa1a, Hspa1b, Hspa1l, Hspa5, Hspa8, Hspa9, Hspb2,
Hspb8, Hsph1, Hypk, Idh2, Ifitm3, Igfbp6, Ilrun, Inpp5a, Irs2, Bri3, Itpkb, Jak1, Jtb, Kif1c, Kmt5a, Lamtor4, Ldb3, Lgals1, Lims1, Lmna, Lmo7, LOC674800, Lrrc58, Ltbp4, Lum,
Ly6a, Ly6e, Macf1, Maf1, Map1lc3a, Map1lc3b, Map2k3, Map7d1, Mapk12, Mapkapk2, Mast2, Mb, Med27, Mef2c, Mfge8, Mgp, Mgst3, Mlf1, Mllt3, Morf4l2, Mpc2, Mrfap1, Mrpl4, Mrpl52, Mrps21,
Mrps24, Mrps34, Msn, Msrb1, Mt1, Mt2, Mtch2, Myadm, Myf6, Myh11, Myh7, Myl12b, Myl2, Myl3, Myom1, Myom2, Myoz1, Nav2, Ncor2, Drg1, Ndufa11, Ndufa2, Ndufa6, Ndufa9, Ndufb11,
Ndufb3, Ndufb7, Ndufb8, Ndufs2, Ndufv1, Ndufv3, Nek7, Nfic, Nfix, Nisch, Nkiras1, Nnt, Nr4a1, Nrap, Nrdc, Nucleolin, Nutf2, Oaz1-ps, Ogdh, Oxct1, Pabpc1, Padi2, Park7, Pcbp1, Pcolce,
Pcp4l1, Pdhb, Pdlim1, Pdlim3, Pfkm, Pgam2, Phyh, Pkig, Pla2g12a, Plec, Pltp, Pnpla2, Polr2f, Pomp, Ppia, Ppm1a, Ppp2r1a, Ppp2r5a, Prdx3, Prdx6, Prdx6b, Prmt1, Prnp, Psma6, Psmb1,
Psmb3, Psmb5, Psmb7, Psmc1, Psmc2, Psmd11, Psmd4, Psmd6, Psmd7, Ptms, Ptov1, Ptp4a1, Ptp4a3, Pxmp2, Pygm, Qdpr, Rab11b, Rab11fip5, Rab5if, Rabac1, Rac1, Rap1gap, Rbm38, Rbm42, Rcan1,
Rela, Rere, Retreg1, Rex1bd, Rhob, Rhoq, Rhou, Rnasek, Rnf10, Rnf11, Rnf14, Rnf167, Rnf181, Rnpepl1, Romo1, Rpl13, Rpl18, Rpl19, Rpl27a-ps4, Rpl28, Rpl3, Rpl36, Rpl7, Rpl8, Rplp0,
Rps15a, Rps19, Rps27a, Rps3, Rps5, Rps6, Rpsa-ps10, Rraga, Rtn2, S100a11, Samm50, Sar1a, Saraf, Scd1, Scn1b, Sdhc, Sec16a, Selenbp2, Selenot, Serpinb6a, Serpinh1, Sgca, Sgcg, Sgta, Slc2a4,
Slc35b1, Slc38a10, Slc44a2, Slc66a2, Slmap, Smdt1, Smtn, Snrpd2, Snu13, Sod1, Spag7, Sparc, Sparcl1, Sqstm1, Add1, Srp68, Sspn, St3gal5, St8sia5, Stim1, Stmp1, Sumo1, Surf4, Sypl2, Taf9-ps,
Tagln, Tagln2, Timm13, Timm17a, Tle5, Tmem109, Tmem14c, Tmem250, Tnnc1, Tnni1, Tnnt1, Tnpo3, Tnxb, Tom1, Tomm7, Tpm2, Tpm3, Trp53inp2, Tsc22d1, Tsc22d4, Tspan7, Twf2, Txn1, Txn2, U2af2,
Ubc, Ube2n, Ube2v1, Ubr4, Ubxn1, Ugp2, Uqcc1, Uqcc2, Uqcrc1, Usp2, Vamp5, Vegfb, Vps28, Wbp1, Wbp1l, Wdr1, Wfs1, Wsb2, Xirp1, Yif1a, Ywhaz, Zfp706

Down-regulated or lower (128):
Aco2, Acta1, Acyp2, Adss1, Aldh1a1, Aldoa, Alk, Arln, Atox1, Atp2a1, Atp5f1a, Atp5f1c, Atp5mj, Atp5mk, Atp5pf, Atp6v0e2, Basp1, Bscl2, Cbfb, Chchd10, Ckmt2, Copb2, Cox6a2, Cox7b, Cox7c,
Dcaf12, Dcn, Efna3, Eif4a2, Eno3, Fhl1, Fos, Gapdh, Gcdh, Gm10221, Gm12693, Gm15772, GM19286, GM19558, Gnas, Gng5, Gpx3, Hcn2, Hdgf, Hras, Idh3a, Igf2bp2, Inpp4a, Itpk1, Krtap5-1,
Ldha, Lsm14b, Mdh2, Mfn1, Myh1, Myh4, Myl1, Naxe, Ndufa13, Ndufa5, Ndufa7, Ndufb2, Ndufb5, Ndufb9, Ndufc1, Ndufs3, Nudt3, Or13j1, Pcdha12, Pdha1, Pdk4, Pgm2, Plekhb2, Plk3, Pnrc1,
Pptc7, Ptp4a2, Pvalb, Rab12, Rhoc, Rnf141, Rnf208, Rpl21, Rpl22l1, Rpl34, Rpl37, Rpl41, Rps11, Rps17, Rps2, Rps23, Rps27rt, Rps3a1, Rsph1, Rsrp1, Rtn4, Rxrb, Ryr1, Sar1b, Sct,
Sdhb, Skp1, Slc25a11, Slc25a4, Smpdl3a, Snrp1c-ps2, Snrpb, Spats2, Sprr1b, Stom, Styx, Sucla2, Suclg1, Svil, Tab2, Tff1, Tiparp, Tmem119, Tmem70, Tnnc2, Tnni2, Tpi1, Tpt1, Ubb, Ube2b,
Uqcr11, Uqcrq, Ybx1

Gene set: nemaline myopathy DOID-3191 mouse GSE3384 sample 974
Study: GSE3384
